Organism: Homo sapiens
Source: Harmonizome dataset CMAP Signatures of Differentially Expressed Genes for Small Molecules
Set type: small molecule perturbation
Association: gene-small molecule associations by differential expression of gene following small molecule perturbation
Measurement: gene expression by microarray

Increased expression (100):
PTPN21, PCYT1A, KLHL20, NDE1, AKR1C1, SLC7A11, FLJ11710, FGFR1, LSM14B, MAPK14, TAP2, POMT2, PISD, RANGAP1, CTSZ, SMAD3, MARS1, PGPEP1, THBD, CASZ1, BAHCC1, IQCE, CD58, SFTPB, PFDN6,
ST6GALNAC4, CYLD, MCM3AP, STON1, GUCY1B2, FURIN, DNAL4, CSNK1E, ZBTB20, PRPH, MAP3K12, CCNJL, PIM2, KIFC1, KMO, GOSR2, INPP4A, SLC1A4, BAX, PKP1, APOL2, ARRB2, ATP6V0A2, RBM3, TUBGCP2,
SNAP23, EMP1, STC1, TNFAIP1, RAB17, BBS7, YPEL1, GK, PIP5K1A, TRIB3, IFT122, SLC30A1, ZNF606, PPP2R3A, DHX35, CPS1, CSTF2T, ADCY6, IDS, CARD8, ARHGEF2, DDIT4, TIMP4, PDGFA, HMOX1,
ACOT11, ATG2B, LSM14A, WSB1, SYT1, SAPCD1, MAGEH1, SGSM2, ETV1, CCSER2, PTGFR, MAP2K3, ATOSB, MFSD6, PPP3R1, TMEM259, FANCF, LARP6, AP1S1, EML2, INSIG1, CCNO, SLC4A3, HERPUD1, MAP3K20

Decreased expression (100):
- A1CF (APOBEC1 complementation factor)
- ABHD18 (abhydrolase domain containing 18)
- ACADS (acyl-CoA dehydrogenase short chain)
- ADAP2 (ArfGAP with dual PH domains 2)
- ANKRD1 (ankyrin repeat domain 1)
- ANP32A-IT1 (ANP32A intronic transcript 1)
- AP1G2 (adaptor related protein complex 1 subunit gamma 2)
- ARMCX4 (armadillo repeat containing X-linked 4)
- ASPSCR1 (ASPSCR1 tether for SLC2A4, UBX domain containing)
- BICRA (BRD4 interacting chromatin remodeling complex associated protein)
- C3AR1 (complement C3a receptor 1)
- CCT6B (chaperonin containing TCP1 subunit 6B)
- CENPQ (centromere protein Q)
- CHAT (choline O-acetyltransferase)
- CPLANE1 (ciliogenesis and planar polarity effector complex subunit 1)
- CRY2 (cryptochrome circadian regulator 2)
- DDN (dendrin)
- EGF (epidermal growth factor)
- FAM50B (family with sequence similarity 50 member B)
- FRMD1 (FERM domain containing 1)
- FSD1 (fibronectin type III and SPRY domain containing 1)
- GALNT14 (polypeptide N-acetylgalactosaminyltransferase 14)
- GBP2 (guanylate binding protein 2)
- GFPT2 (glutamine--fructose-6-phosphate transaminase 2)
- GINS3 (GINS complex subunit 3)
- GNG4 (G protein subunit gamma 4)
- GRTP1 (growth hormone regulated TBC protein 1)
- H2AC14 (H2A clustered histone 14)
- H2AC8 (H2A clustered histone 8)
- HIVEP3 (HIVEP zinc finger 3)
- HLA-DMB (major histocompatibility complex, class II, DM beta)
- HOOK1 (hook microtubule tethering protein 1)
- HOXA6 (homeobox A6)
- HSD17B8 (hydroxysteroid 17-beta dehydrogenase 8)
- HSF2BP (heat shock transcription factor 2 binding protein)
- HYAL3 (hyaluronidase 3)
- IL20RA (interleukin 20 receptor subunit alpha)
- INHBB (inhibin subunit beta B)
- KLC2 (kinesin light chain 2)
- KLHL36 (kelch like family member 36)
- LOC100127972
- LOC100286895 (cell division cycle 27 homolog pseudogene)
- MMP10 (matrix metallopeptidase 10)
- MMP2 (matrix metallopeptidase 2)
- MON1B (MON1 vesicular trafficking associated B)
- NECAB3 (N-terminal EF-hand calcium binding protein 3)
- NELL2 (neural EGFL like 2)
- NOD1 (nucleotide binding oligomerization domain containing 1)
- NPFFR1 (neuropeptide FF receptor 1)
- NRTN (neurturin)
- ODF1 (outer dense fiber of sperm tails 1)
- OSBP2 (oxysterol binding protein 2)
- PADI1 (peptidyl arginine deiminase 1)
- PER3 (period circadian regulator 3)
- PLXNA3 (plexin A3)
- PMCHL1 (pro-melanin concentrating hormone like 1 (pseudogene))
- POLH (DNA polymerase eta)
- PRAMEF11 (PRAME family member 11)
- PRMT7 (protein arginine methyltransferase 7)
- RAB3A (RAB3A, member RAS oncogene family)
- RCBTB2 (RCC1 and BTB domain containing protein 2)
- RETN (resistin)
- RHOBTB2 (Rho related BTB domain containing 2)
- RRS1 (regulator of ribosome synthesis 1)
- SARS2 (seryl-tRNA synthetase 2, mitochondrial)
- SAYSD1 (SAYSVFN motif domain containing 1)
- SETD6 (SET domain containing 6, protein lysine methyltransferase)
- SIRT6 (sirtuin 6)
- SIX3 (SIX homeobox 3)
- SLC20A2 (solute carrier family 20 member 2)
- SLITRK5 (SLIT and NTRK like family member 5)
- SMCP (sperm mitochondria associated cysteine rich protein)
- SNAPC2 (small nuclear RNA activating complex polypeptide 2)
- SOX12 (SRY-box transcription factor 12)
- STAG3 (STAG3 cohesin complex component)
- SULT4A1 (sulfotransferase family 4A member 1)
- TAOK1 (TAO kinase 1)
- TBXAS1 (thromboxane A synthase 1)
- TEAD3 (TEA domain transcription factor 3)
- TINAGL1 (tubulointerstitial nephritis antigen like 1)
- TMEM121 (transmembrane protein 121)
- TMEM209 (transmembrane protein 209)
- TMEM212 (transmembrane protein 212)
- TNFSF9 (TNF superfamily member 9)
- TRAF2 (TNF receptor associated factor 2)
- TRAPPC13 (trafficking protein particle complex subunit 13)
- TRMT9B (tRNA methyltransferase 9B (putative))
- TRMU (tRNA mitochondrial 2-thiouridylase)
- TRPM4 (transient receptor potential cation channel subfamily M member 4)
- TUBA4B (tubulin alpha 4b)
- TUT1 (terminal uridylyl transferase 1, U6 snRNA-specific)
- VASP (vasodilator stimulated phosphoprotein)
- VPS33A (VPS33A core subunit of CORVET and HOPS complexes)
- WDR18 (WD repeat domain 18)
- WNT7A (Wnt family member 7A)
- XRCC1 (X-ray repair cross complementing 1)
- ZNF107 (zinc finger protein 107)
- ZNF155 (zinc finger protein 155)
- ZNF408 (zinc finger protein 408)
- ZNF862 (zinc finger protein 862)

Set: erastin-6417
